# LJP008 A549 24H-(-)-JQ1-10

Organism: Homo sapiens
Source: Enrichr library LINCS L1000 Chem Pert
Set type: genes differentially expressed after treatment with a drug or compound
Resource: https://clue.io/

Up-regulated or higher (5):
ARHGAP29 CKB NVL ADI1 ARG2

Down-regulated or lower (5):
- SPINK1 (serine peptidase inhibitor Kazal type 1)
- VCAN (versican)
- SNAP25 (synaptosome associated protein 25)
- ARMCX1 (armadillo repeat containing X-linked 1)
- AKR1C2 (aldo-keto reductase family 1 member C2)
